K562 CAPECITABINE 100NM 24H
Homo sapiens, Enrichr library Sciplex Drug Perturbation Signatures 2025

Set type: genes differentially expressed after treatment with a drug or compound
Resource: https://jaspar.elixir.no/

Up-regulated or higher (499):
ABCA3 ABCC4 ABHD18 ACLY ACSS2 ACTG1 ACTR3 ACVR1 ADGRB3 AGL AK8 AKAP9 ALDH1A1 ANK1 ANKFY1 ANKRD17 ANTXR2 ANXA11 AP2S1 APLP2 APOOL ARHGAP24 ARHGEF11 ARID1A ARID1B
ARID4B ARPC2 ARPP19 ASH1L ASXL1 ATF7IP2 ATG7 ATP11B ATP1A4 ATP2A2 ATP5F1D ATP5PO BCAP31 BCLAF1 BLTP2 BLVRB BMP2K BRCA1 BRD3 BRD4 BRI3BP BSG BUB1 C2CD2 CALB1
CALR CAMKMT CANX CAPZA2 CASTOR2 CCDC47 CCT4 CCT8 CD151 CD63 CDC42BPA CDH12 CDK19 CDK5RAP2 CELF1 CENPF CEP250 CEP350 CHCHD2 CHD1 CHD6 CHEK1 CHML CHPT1 CHST11
CKAP5 CLASP2 CLCN3 CLEC16A CLIC1 CLPTM1 CMBL CMIP CMTM6 CNNM2 CNOT10 COG4 COLGALT1 COX5B COX8A COXFA4 CPEB1 CPEB4 CPED1 CR1L CTSC CTSD CYBC1 CYREN DAG1
DAND5 DCAF6 DCUN1D1 DCXR DDX17 DGCR2 DHCR24 DHCR7 DHPS DIS3L2 DLGAP4 DMD DMXL2 DNAJC11 DNAJC16 DNMT1 DOCK2 DOCK5 DPM1 DSCAM DYNC1H1 DYNC2I1 DYRK1A EDARADD EEF2
EIF3A EIF3B EIF4E EIF4G1 EIF4G2 EIF6 ELF2 EP300 EPB41 EPS15 ERCC6L2 ERGIC3 ERMP1 EXOC5 EXOC6 EXOSC10 EZR F2R FADS2 FAM222B FAM78A FBXO11 FBXO17 FGGY FIRRM
FLOT1 FNIP2 FOXRED2 FRRS1 FTH1 FTL FUBP3 GABRG3 GALM GAPDH GAPVD1 GATAD2B GCN1 GDPD1 GIGYF2 GLG1 GMDS GMPR GOLGA1 GOLGB1 GON4L GOSR1 GSK3B GTF3C1 GYPE
H1-10 H2AZ1 HACD3 HAUS2 HDGF HEATR1 HELZ HEMGN HLCS HNRNPD HOMER1 HS2ST1 HSDL2 HSP90AB1 HSPG2 ICE2 IL6ST ILF3 IMMP2L ING3 IRF3 ITGB1 ITPR1 KAZN KCNH2
KDELR1 KDM3B KIAA0232 KIAA1328 KIF2A KIF3B KLHL8 KMT2E KRT81 KTN1 LAMP2 LBR LDLR LMAN1 LNPK LRCH3 LRIF1 LRPPRC MACO1 MACROH2A1 MAP2K4 MAP4K3 MAP4K4 MAU2 MBNL1
MCAM MCM3 MDC1 MED13 MED13L MFAP1 MIA3 MIER1 MKLN1 MPG MPZ MRPL41 MSI2 MTIF2 MUSK MYO18A MYO18B MYO1D NAA25 NACA NAV1 NCOR1 NCOR2 NDUFV3 NECTIN2
NFIA NFX1 NLN NOC2L NR6A1 NSD1 NSUN2 NUCB1 NUDT3 NUFIP2 NUMB NVL OR8A1 OTUD4 P4HA1 PARD3B PARP1 PAXIP1 PBRM1 PCCB PCDHB16 PCM1 PCYOX1 PDLIM1 PFN1
PGRMC1 PHF21A PHF8 PIK3C2A PIK3CB PIKFYVE PITPNM2 PKM PLD3 PLEC PLEKHA2 PLOD1 PMEPA1 PMM2 POGZ POLR1A POLR2E PPM1D PPP1R26 PPP1R9B PPP3CA PRKACB PRKRIP1 PROC PRR14L
PRRC2B PRRC2C PSMD8 PTGES3 PTH2R PTK2B PTPN1 PUM2 RAB28 RAB35 RABEP1 RACK1 RANBP1 RBBP7 RBFOX2 RBM39 RBM5 RCSD1 RERE RESF1 REV3L RFX7 RHAG RHOG RINT1
RIOK3 RLF RMDN3 RNF138 RNF149 RNF19A RNPS1 RPL10A RPL13A RPL14 RPL18 RPL23A RPL27 RPL27A RPL3 RPL30 RPL32 RPL37 RPL37A RPLP0 RPLP1 RPLP2 RPS10 RPS11 RPS12
RPS14 RPS16 RPS17 RPS18 RPS23 RPS24 RPS29 RPS3 RPS3A RPS5 RPS6KA3 RPS8 RSF1 RSL1D1 RSL24D1 S100A6 SACK1H SAFB SAPCD2 SBNO1 SCAF11 SCD SCMH1 SEC31A SEM1
SERPINA2 SET SETD2 SETD5 SETX SF3B1 SFTPA2 SIK3 SLC13A3 SLC25A25 SLC25A37 SLC25A40 SLC2A1 SLC38A12 SLC52A2 SLC5A6 SLCO2B1 SLX4 SMAGP SMARCC1 SMARCC2 SMC3 SMG6 SMG7 SMURF2
SNRPD2 SORCS1 SORT1 SOX6 SPAG9 SPC25 SPTBN1 SRMS SRPK1 SRRM1 SRRM2 SRSF4 SSR2 STIM2 STK38 STMP1 STRBP SUCLG1 SUMO2 SURF4 SUSD1 SYAP1 TASOR2 TBC1D22A TBC1D4
TBCD TBK1 TCERG1 TCP1 TDRD3 TEC TENM1 TFRC TGOLN2 THAP12 THOC2 THRB TIPARP TKT TLE5 TLK1 TLN1 TMBIM6 TMEM131L TMEM143 TMEM164 TMEM209 TMEM245 TMEM65 TPI1
TRIM28 TRIM33 TRIM58 TRPM7 TRPS1 TRRAP TSPAN5 TUBGCP3 TULP4 TUSC3 TXN2 TXNDC12 UBB UBE2H UBE3A UBL4A UBR5 UBXN4 UIMC1 UNC45A UPF2 UQCRH USP12 USP14 USP24
USP34 USP45 VIM VPS13D VPS72 WASF2 WNK1 WSB1 XPO4 XPO6 XRN2 ZCCHC7 ZER1 ZFAND6 ZFYVE26 ZMPSTE24 ZMYM5 ZMYND8 ZNF124 ZNF346 ZNF445 ZNF609 ZNF644 ZNHIT6

Down-regulated or lower (499):
ACTN4, NFAT5, IQGAP1, SSBP3, TIAL1, MTFR1, GSE1, YES1, CASP8AP2, AARS1, RYR1, RFX2, ANGPT1, ACO2, GATA3, SCAI, NCOA1, SNTB2, USP15, RPS6KC1, THSD4, TPT1, EXOC4, CLIP2, NIBAN1,
WRN, ERV3-1, AGAP1, CDC42SE2, ANAPC1, COA1, NCALD, GPHRA, KIF2C, STXBP5, WDPCP, RBM14-RBM4, DNM2, SDCCAG8, NEBL, DRC8, GSTCD, MFSD11, ACAD10, MAST4, PFKFB3, TFDP2, TPR, DSTYK, MAP4,
CTBP2, ESCO1, KIF24, BCOR, RCOR1, MORF4L2, ADNP, C2CD3, HIP1, SNX8, CFLAR, NPR2, DARS1, PLEKHA5, SOS1, LTN1, ANKRD11, VPS13B, HEATR5A, ZSCAN5A, INO80, RNF216, NLK, TAOK3, NUDC,
SAMSN1, SMAP1, MBNL2, MEIS2, REEP3, PLCD1, ANKRD27, PRKCB, UBXN2A, ZDHHC14, WWOX, LIMD1, MTRFR, MICU1, TPX2, TRAP1, ATF5, ECPAS, PPP3CC, OSTC, ATXN2, SPIRE1, XPR1, RAB3GAP2, TANC2,
CSE1L, PHACTR4, PPP2R2A, HDAC8, CREBBP, KLHL36, SNX9, GNGT1, RAB22A, PLCB1, RAB11FIP1, GRIN2D, TFCP2, FANCD2, LPCAT3, CTNNA1, UBAC2, GABPB1, NUP98, SF3B3, ABL2, ATP5F1B, FCHSD2, UBA6, HPCAL1,
DIAPH3, TIAM2, CENPC, CERS6, RAB10, NUP107, NUDT5, PCCA, ENPP3, GDI2, INTS4, KMT2C, PRKDC, DDX10, YIPF6, CDC7, LARP4, EIF3I, ZMYM4, NRIP1, MRPS27, ZFAND3, DGCR8, TAF2, LEPROT,
SMYD3, MEF2C, LIN54, ANKRD13C, STK24, ADARB1, SARS2, CLTC, KLHDC10, XPO1, HNRNPU, PRMT9, RPRD1A, MCU, BCL2L1, TAMM41, CAVIN1, BLM, REPS1, RAB2A, SYNGAP1, DIAPH1, TMEM116, EVL, ATP2A3,
ST7L, SCAF8, PRKAA1, PANK3, FBXO28, AVL9, HLA-E, GALK2, RARS1, UBXN7, MACROD1, FGF13, LRRC8B, WARS1, ST6GAL1, SERBP1, VWA8, STAG2, MARCHF3, KIAA1586, KNTC1, TENT2, SCFD2, HECTD4, RABGAP1L,
ZNF207, RFWD3, CHKA, VCL, UBR3, CRKL, MMP12, AFF1, TRIM27, FYN, ADGRV1, XPO5, PRKCA, SYNRG, CEP295, PSME4, HERC1, ST3GAL3, UVRAG, CEP170, ATG5, RNF168, NUCKS1, NSD3, PIK3C3,
UBE3D, NFYC, RORA, DNAJC3, CAP1, DCHS2, TTC7B, MTCL1, HERC4, EZH2, UBA2, ASPM, FLNA, FBXW11, LIMS1, HS3ST3A1, KPNA3, PPP2R3C, STXBP4, TCF7L2, PRDX1, TM7SF3, OCIAD1, PAXBP1, CRLF3,
ACACA, FOXJ3, RHEB, SPRED2, ARID2, CERT1, EIF4B, NUP58, SEPTIN9, STXBP1, DOCK8, USP9X, DHDDS, BTBD7, TAF8, TAFA2, ZBTB20, NMT1, HMGB1, SLC2A3, RBM3, CENPK, MICAL3, BTF3L4, KRT8,
ABHD12, TBCK, CCDC88A, MLLT10, RPL4, VTI1A, DBT, DDIT4, PCSK7, AGPS, USP32, MIPOL1, NCOA2, SEC24A, MTHFD1L, PSMC2, UBE2R2, R3HDM1, CBFA2T2, MDM2, GORASP2, ITFG1, HNRNPF, MPHOSPH9, CNST,
NDUFAF2, CDCA2, ARHGAP11B, EML4, LRRFIP2, MRPS31, ELOF1, RTN4, HSPA5, GNAI3, COMMD10, RASSF3, TGFBR1, PSTPIP2, USP25, RHD, HSPD1, PSPC1, INTS8, TRIM56, FOXP1, NEDD4L, MAPKAP1, N4BP1, PDXDC1,
MAP3K5, ZNF292, ZNF407, SIPA1L3, CYB5B, ARFGEF2, KIF20B, BTNL9, TMEM267, TTLL10, IMMT, PRR16, SKIC3, MIB1, CADM2, SFPQ, MAML2, NOL9, KRIT1, BCAT1, RFX3, SLTM, CARS1, NCR3LG1, EEF1D,
THOC1, KDM5A, PPARD, PHF14, TOM1L2, ARL8B, SIMC1, GFOD1, R3HCC1L, LYN, TUBA1C, SGMS1, EIF2AK3, NUP160, TAF3, TAF1, LYAR, UGGT2, TRIM24, RASA2, KIF14, CBX5, SFSWAP, TRAPPC12, VPS8,
ETFA, SLC35D4, CDC42BPB, GABRE, SEMA4B, MYO9B, PRKAR2B, PAPOLA, PDE8A, DYNC1I2, JMJD1C, COG5, MAPK1, RNASE3, ITCH, GBE1, TRAPPC10, ZEB2, TOPBP1, RPL7A, SF3A3, PHC3, IPO7, NAPG, PKP4,
SLC20A2, H2AC6, CUL3, PPM1F, SP100, FAM13B, SRPK2, TNFAIP8, YARS1, NUDCD3, MRPS18B, ANKS3, ATP6V0E1, STK40, FBXL20, FER, TRAPPC9, COP1, CAPZB, FYCO1, RAB8B, ASXL2, ZNF804A, RBPJ, TNRC6A,
CEP128, IGF2BP1, SERPINB9, TNPO2, ASCC1, FAM13A, POU2F1, YEATS2, SHTN1, FARS2, CLASP1, ARHGEF12, HSP90B1, LCMT1, CEP152, ENO1, MED12, RBMX, DMXL1, NR3C1, ADAMTS14, BBX, ABHD2, PICALM, VMP1,
HBG1, GLYR1, HSPA9, TRA2A, SND1, ADD3, RC3H1, SIK2, PARVB, BAZ1B, HUWE1, CALN1, CCNY, SMURF1, GGA2, AGO3, SLC25A21, SNAP29, KDM4B, IGF2BP2, IPO11, DNA2, SAMD4A, BCL2L13, PKN2,
GFPT1, HIPK3, ANK3, ERI1, UBAP2, FANCI, BMPR1A, TYW1B, COASY, CREM, MRPL13, RSBN1, OSBP, KANSL1, OLA1, STRN3, TWSG1, NCAM2, GPBP1, AK1, COMT, SAMTOR, SMG1, GDNF
